Organism: Homo sapiens
Source: Harmonizome dataset Tahoe Therapeutics Tahoe 100M Perturbation Atlas
Set type: drug perturbation
Association: gene-drug perturbation associations by differential expression of gene following drug perturbation
Measurement: gene expression by RNA-seq

Increased expression (100):
- FN1 (fibronectin 1)
- NRG1 (neuregulin 1)
- ASPH (aspartate beta-hydroxylase)
- HMGA2 (high mobility group AT-hook 2)
- EXT1 (exostosin glycosyltransferase 1)
- ITGA1 (integrin subunit alpha 1)
- ITGA2 (integrin subunit alpha 2)
- DCBLD2 (discoidin, CUB and LCCL domain containing 2)
- PTGS2 (prostaglandin-endoperoxide synthase 2)
- ZSWIM6 (zinc finger SWIM-type containing 6)
- GLIS3 (GLIS family zinc finger 3)
- KCNMA1 (potassium calcium-activated channel subfamily M alpha 1)
- SQSTM1 (sequestosome 1)
- STC2 (stanniocalcin 2)
- CDH11 (cadherin 11)
- LOXL2 (lysyl oxidase like 2)
- SMAD3 (SMAD family member 3)
- AKAP12 (A-kinase anchoring protein 12)
- TRIO (trio Rho guanine nucleotide exchange factor)
- HIVEP2 (HIVEP zinc finger 2)
- LIMCH1 (LIM and calponin homology domains 1)
- RAI14 (retinoic acid induced 14)
- HIPK2 (homeodomain interacting protein kinase 2)
- ATP2B1 (ATPase plasma membrane Ca2+ transporting 1)
- EFNA5 (ephrin A5)
- AHNAK (AHNAK nucleoprotein)
- VCL (vinculin)
- FNDC3B (fibronectin type III domain containing 3B)
- CRIM1 (cysteine rich transmembrane BMP regulator 1)
- NPAS2 (neuronal PAS domain protein 2)
- VEGFA (vascular endothelial growth factor A)
- FAT1 (FAT atypical cadherin 1)
- SEPTIN9 (septin 9)
- GRB10 (growth factor receptor bound protein 10)
- AEBP2 (AE binding protein 2)
- ERRFI1 (ERBB receptor feedback inhibitor 1)
- TMEM156 (transmembrane protein 156)
- HERC4 (HECT and RLD domain containing E3 ubiquitin protein ligase 4)
- PALLD (palladin, cytoskeletal associated protein)
- CYP1B1 (cytochrome P450 family 1 subfamily B member 1)
- GBE1 (1,4-alpha-glucan branching enzyme 1)
- FTH1 (ferritin heavy chain 1)
- SVIL (supervillin)
- SLC5A3 (solute carrier family 5 member 3)
- ANKRD28 (ankyrin repeat domain 28)
- ENO1 (enolase 1)
- DOCK5 (dedicator of cytokinesis 5)
- NRP1 (neuropilin 1)
- PITPNC1 (phosphatidylinositol transfer protein cytoplasmic 1)
- ELL2 (elongation factor for RNA polymerase II 2)
- TAS2R14 (taste 2 receptor member 14)
- GPC6 (glypican 6)
- CANX (calnexin)
- SHB (SH2 domain containing adaptor protein B)
- ARHGAP35 (Rho GTPase activating protein 35)
- SLC6A6 (solute carrier family 6 member 6)
- LTBP1 (latent transforming growth factor beta binding protein 1)
- RASAL2 (RAS protein activator like 2)
- PHLDA1 (pleckstrin homology like domain family A member 1)
- RNF213 (ring finger protein 213)
- CAMK1D (calcium/calmodulin dependent protein kinase ID)
- ATP1B1 (ATPase Na+/K+ transporting subunit beta 1)
- FNDC3A (fibronectin type III domain containing 3A)
- SEMA4A (semaphorin 4A)
- NR3C1 (nuclear receptor subfamily 3 group C member 1)
- TBC1D8 (TBC1 domain family member 8)
- AGPAT4 (1-acylglycerol-3-phosphate O-acyltransferase 4)
- ATXN1 (ataxin 1)
- NTN4 (netrin 4)
- INTS6 (integrator complex subunit 6)
- SAMD4A (sterile alpha motif domain containing 4A)
- KCNQ5 (potassium voltage-gated channel subfamily Q member 5)
- MAML2 (mastermind like transcriptional coactivator 2)
- IMMP2L (inner mitochondrial membrane peptidase subunit 2)
- VEGFC (vascular endothelial growth factor C)
- CLIP2 (CAP-Gly domain containing linker protein 2)
- ABL2 (ABL proto-oncogene 2, non-receptor tyrosine kinase)
- FLNA (filamin A)
- EGFR (epidermal growth factor receptor)
- SLC35F3 (solute carrier family 35 member F3)
- AHR (aryl hydrocarbon receptor)
- NT5E (5'-nucleotidase ecto)
- ZBTB20 (zinc finger and BTB domain containing 20)
- FHL2 (four and a half LIM domains 2)
- MBNL1 (muscleblind like splicing regulator 1)
- ITGA3 (integrin subunit alpha 3)
- MBD5 (methyl-CpG binding domain protein 5)
- SYT1 (synaptotagmin 1)
- MAP1B (microtubule associated protein 1B)
- DUSP6 (dual specificity phosphatase 6)
- OXR1 (oxidation resistance 1)
- SFTPA2 (surfactant protein A2)
- OSMR (oncostatin M receptor)
- BICD1 (BICD cargo adaptor 1)
- GPATCH2L (G-patch domain containing 2 like)
- EREG (epiregulin)
- LRMDA (leucine rich melanocyte differentiation associated)
- NHS (NHS actin remodeling regulator)
- WWTR1 (WW domain containing transcription regulator 1)
- ARIH1 (ariadne RBR E3 ubiquitin protein ligase 1)

Decreased expression (100):
- MT2A (metallothionein 2A)
- PTMA (prothymosin alpha)
- FTL (ferritin light chain)
- VIM (vimentin)
- RPS6 (ribosomal protein S6)
- HSPA5 (heat shock protein family A (Hsp70) member 5)
- PABPC1 (poly(A) binding protein cytoplasmic 1)
- TMSB10 (thymosin beta 10)
- RNF145 (ring finger protein 145)
- HIF1A (hypoxia inducible factor 1 subunit alpha)
- NAMPT (nicotinamide phosphoribosyltransferase)
- CENPF (centromere protein F)
- RBM39 (RNA binding motif protein 39)
- HILPDA (hypoxia inducible lipid droplet associated)
- ERO1A (endoplasmic reticulum oxidoreductase 1 alpha)
- TOP2A (DNA topoisomerase II alpha)
- NUCKS1 (nuclear casein kinase and cyclin dependent kinase substrate 1)
- ACBD3 (acyl-CoA binding domain containing 3)
- GAPDH (glyceraldehyde-3-phosphate dehydrogenase)
- WDR45B (WD repeat domain 45B)
- RBPJ (recombination signal binding protein for immunoglobulin kappa J region)
- NUP58 (nucleoporin 58)
- SEPTIN7 (septin 7)
- UGCG (UDP-glucose ceramide glucosyltransferase)
- HSP90AB1 (heat shock protein 90 alpha family class B member 1)
- RPLP1 (ribosomal protein lateral stalk subunit P1)
- CXCL8 (C-X-C motif chemokine ligand 8)
- ZNF292 (zinc finger protein 292)
- TFG (trafficking from ER to golgi regulator)
- MIS18BP1 (MIS18 binding protein 1)
- TM9SF3 (transmembrane 9 superfamily member 3)
- TXNRD1 (thioredoxin reductase 1)
- XPO1 (exportin 1)
- UBA6 (ubiquitin like modifier activating enzyme 6)
- RPL12 (ribosomal protein L12)
- MAP3K2 (mitogen-activated protein kinase kinase kinase 2)
- SOD2 (superoxide dismutase 2)
- PCBP2 (poly(rC) binding protein 2)
- SREK1 (splicing regulatory glutamic acid and lysine rich protein 1)
- RPS19 (ribosomal protein S19)
- ANLN (anillin, actin binding protein)
- RTN4 (reticulon 4)
- CCNL1 (cyclin L1)
- MAP4K5 (mitogen-activated protein kinase kinase kinase kinase 5)
- NOP58 (NOP58 ribonucleoprotein)
- OGA (O-GlcNAcase)
- MAP4K4 (mitogen-activated protein kinase kinase kinase kinase 4)
- ADAM9 (ADAM metallopeptidase domain 9)
- RHEB (Ras homolog, mTORC1 binding)
- TSC22D2 (TSC22 domain family member 2)
- RBM25 (RNA binding motif protein 25)
- NEK7 (NIMA related kinase 7)
- WDR43 (WD repeat domain 43)
- MATR3 (matrin 3)
- NPEPPS (aminopeptidase puromycin sensitive)
- RLF (RLF zinc finger)
- TOMM20 (translocase of outer mitochondrial membrane 20)
- CDC27 (cell division cycle 27)
- DHX15 (DEAH-box helicase 15)
- GOLGA4 (golgin A4)
- GPRC5A (G protein-coupled receptor class C group 5 member A)
- PIM3 (Pim-3 proto-oncogene, serine/threonine kinase)
- SCD (stearoyl-CoA desaturase)
- RAB6A (RAB6A, member RAS oncogene family)
- RPL23 (ribosomal protein L23)
- HMGA1 (high mobility group AT-hook 1)
- PPP2R2A (protein phosphatase 2 regulatory subunit Balpha)
- S100A6 (S100 calcium binding protein A6)
- DIAPH3 (diaphanous related formin 3)
- RPLP0 (ribosomal protein lateral stalk subunit P0)
- ECT2 (epithelial cell transforming 2)
- RNF24 (ring finger protein 24)
- YBX1 (Y-box binding protein 1)
- PFN1 (profilin 1)
- LDHA (lactate dehydrogenase A)
- WAC (WW domain containing adaptor with coiled-coil)
- HSP90B1 (heat shock protein 90 beta family member 1)
- GARS1 (glycyl-tRNA synthetase 1)
- TPX2 (TPX2 microtubule nucleation factor)
- PNISR (PNN interacting serine and arginine rich protein)
- RIOK3 (RIO kinase 3)
- RPL9 (ribosomal protein L9)
- RPS16 (ribosomal protein S16)
- RPS24 (ribosomal protein S24)
- TPD52 (tumor protein D52)
- TENT2 (terminal nucleotidyltransferase 2)
- RPS23 (ribosomal protein S23)
- KDM5B (lysine demethylase 5B)
- RPL8 (ribosomal protein L8)
- KHDRBS1 (KH RNA binding domain containing, signal transduction associated 1)
- RPS25 (ribosomal protein S25)
- HMGB3 (high mobility group box 3)
- PUM2 (pumilio RNA binding family member 2)
- RPL35A (ribosomal protein L35a)
- PSMD14 (proteasome 26S subunit, non-ATPase 14)
- TRA2A (transformer 2 alpha homolog)
- UBE2D3 (ubiquitin conjugating enzyme E2 D3)
- QKI (QKI, KH domain containing RNA binding)
- UQCRB (ubiquinol-cytochrome c reductase binding protein)
- RPS20 (ribosomal protein S20)

Set: Lonafarnib_SW 900
Lonafarnib perturbation in SW 900 cell line (Tahoe Therapeutics)
